Gene list: BRD-K53987533_-666_MCF7_24.0_h_10.0_um
Species: Homo sapiens
Database: Harmonizome dataset LINCS L1000 CMAP Signatures of Differentially Expressed Genes for Small Molecules
Set type: small molecule perturbation
Association: gene-small molecule associations by differential expression of gene following small molecule perturbation
Measurement: gene expression by L1000 assay

Increased expression (13):
- STC1 (stanniocalcin 1)
- SERPINB4 (serpin family B member 4)
- WASF1 (WASP family member 1)
- CDKN1A (cyclin dependent kinase inhibitor 1A)
- HMGCS1 (3-hydroxy-3-methylglutaryl-CoA synthase 1)
- CD40 (CD40 molecule)
- CLC (Charcot-Leyden crystal galectin)
- CA2 (carbonic anhydrase 2)
- XIST (X inactive specific transcript)
- STC2 (stanniocalcin 2)
- DDIT4 (DNA damage inducible transcript 4)
- CHI3L1 (chitinase 3 like 1)
- PPBP (pro-platelet basic protein)

Decreased expression (23):
- SLC26A2 (solute carrier family 26 member 2)
- CIT (citron rho-interacting serine/threonine kinase)
- KRAS (KRas proto-oncogene, GTPase)
- ENOPH1 (enolase-phosphatase 1)
- SPINK1 (serine peptidase inhibitor Kazal type 1)
- NQO1 (NAD(P)H quinone dehydrogenase 1)
- PDZD2 (PDZ domain containing 2)
- THBS1 (thrombospondin 1)
- SEH1L (SEH1 like nucleoporin)
- PTPRN2 (protein tyrosine phosphatase receptor type N2)
- PLLP (plasmolipin)
- PER3 (period circadian regulator 3)
- LIMCH1 (LIM and calponin homology domains 1)
- NUP88 (nucleoporin 88)
- TJP2 (tight junction protein 2)
- ADI1 (acireductone dioxygenase 1)
- EPCAM (epithelial cell adhesion molecule)
- FOLR1 (folate receptor alpha)
- IMPA2 (inositol monophosphatase 2)
- GSTT1 (glutathione S-transferase theta 1)
- KIF14 (kinesin family member 14)
- ZIC1 (Zic family zinc finger 1)
- MED1 (mediator complex subunit 1)
